Gene list: Equol
Species: Homo sapiens
Database: Enrichr library LINCS L1000 Chem Pert Consensus Sigs
Set type: genes differentially expressed after treatment with a drug or compound
Resource: https://maayanlab.cloud/sigcom-lincs/#/Download

Up-regulated or higher (243):
ADCY1, ADGRF5, ADGRL4, AHSP, APOBEC3B, AQP3, ARHGAP15, ARNT2, ASXL2, ATP8A1, BANK1, BASP1, BIRC5, CADPS2, CAMK2G, CARTPT, CCL19, CCL5, CCNB1, CCNB2, CCNF, CCR2, CCR5, CCR7, CD302,
CD48, CDC42EP3, CDC42EP4, CDCA4, CDH5, CDKN3, CENPU, CENPX, CHGB, CHIC2, CHN1, CHST2, CIAO1, CKB, CLDN8, CLEC2B, CLGN, COL21A1, CPA3, CSGALNACT1, CST1, CST7, CTSW, CXCL12, CXCL14,
CYCS, CYP4B1, DAXX, DCLRE1C, DCXR, DENND1B, DKK1, DNAJA3, DNAJB1, DOCK4, DTL, DTYMK, ECHS1, EEF1E1, EIF5, EMCN, EPHX1, ESR1, FASN, FGF13, FGFR3, FKBP4, FOSL2, FOXA1, FOXC1,
FXYD1, FXYD6, GATA2, GINS2, GNAS, GNG11, GOLT1B, GPD1L, GPER1, GPR171, GPR18, GPR65, GPRC5C, GREB1, GREM1, GRIA2, GUCY1A1, GYG1, GZMA, GZMK, HAT1, HEY1, HMGN3, HOPX, HSBP1,
HSPB8, ID1, IDH2, IFRD2, IGFBP4, INHBB, IRF8, JCHAIN, JPT1, KAT6B, KCNJ16, KLRB1, KLRK1, KRT13, KRT19, KYNU, LAMP5, LGALS1, LIPT1, LPXN, LRP2, LTF, LXN, LY86, MAGEH1,
MARCKSL1, MBTPS1, MGAT4A, MID1, MKNK2, MLPH, MRPL40, MRPS7, MS4A1, MSANTD2, MSMB, MT1E, MT1F, MTF2, MYBL1, MYBPC1, NAGK, NBEA, NCAM1, NEBL, NES, NFATC3, NHERF1, NKG7, NOTCH2NLA,
NOX4, NQO1, NR2F2, NR3C1, NT5DC2, NUP210, NUP85, NUSAP1, NVL, P4HB, PAN2, PARP8, PCLO, PCP4, PIEZO1, PILRB, PITX1, PLAC8, PLIN2, PLK1, PLN, PLPP3, POLG2, POLR1D, POLR2I,
PON3, PPIF, PPM1H, PPOX, PQBP1, PRDX2, PRIM1, PRKACB, PRPF4, PURA, RBMS1, REL, RGCC, RGS5, RNASEH2A, RPL36, RRM2, RUFY3, RUNX3, S100A4, SELL, SEMA4C, SEMA6A, SERPINI1, SETD5,
SIDT1, SLC15A2, SLC22A4, SLC2A4RG, SLC44A4, SLC47A1, SLC7A1, SMYD2, SNAP25, SNRPB, SOBP, SPARCL1, SSR2, STC1, SUSD4, TACSTD2, TARP, TBX3, TCIM, TFPI2, TGFB1, TGFBR3, TGM2, THBD, THSD7A,
TIMM9, TM4SF1, TMEM208, TNFSF10, TRAPPC2L, TSPAN13, TSPYL5, TXNDC9, UCHL1, UQCRQ, USP13, ZBED8, ZBTB20, ZEB1, ZNF32, ZNF331, ZNF551, ZNF84

Down-regulated or lower (248):
PERP, TPM4, GALNT2, CXCL3, CYP3A5, MYB, KDM5D, PUF60, MME, PAK2, ASS1, HNRNPL, MAGEA3, KLK6, LAMB3, GPR88, RPS4Y1, USP9Y, SOD2, BMP2, TRAPPC8, SLC7A7, HLA-B, OGT, SHB,
CXCL1, PAPSS1, TIMP3, SEC31A, SERPINE2, GBP1, KRT23, CGA, COL8A2, ARHGAP32, CHST3, NYNRIN, DDX3Y, EXT1, TMEM45A, IL36G, MFHAS1, CLEC11A, CIAO3, KDM1A, STEAP1, HACD2, FCGBP, PDIA3, COL3A1,
SERPING1, GPNMB, KCTD12, WLS, COL5A2, APOB, GAS6, EMP1, SHTN1, IPO5, IGFBP2, GOLIM4, TNFAIP3, KRT14, CYFIP1, TOB1, CDC20, TXNIP, SRSF5, NT5E, UBE3A, GAS1, ADAMTS1, ASAH1, PRKCB,
GALNT1, COMP, PTGIS, IGSF3, C1R, MFAP5, FMOD, SLC39A6, FTH1, MTCL1, STAT3, ATP11B, UGT2B17, MAP1A, IFI6, AGAP1, IL7, CYP27B1, MFGE8, CCL20, KLK10, SNX7, MAPKBP1, FLRT2, ARL6IP5,
KLK5, STAT1, MXRA5, SELENOP, SEL1L3, SPINK1, TRAPPC3, ITGAV, UAP1, CHI3L1, PRKCI, VDR, MEAF6, GLDC, LTBP2, FADS3, IGFBP6, TSPAN8, SERINC5, ARHGAP17, PRRG1, DPYSL2, IFI16, SMAD2, CXCL8,
TOP2B, S100A8, PTPN13, KRT17, SERPINB5, MX1, GATA6, NPR3, IGFBP5, ACSL4, GBP2, YWHAZ, ADAM9, RAB11A, CXCL2, BTG2, CD163, NUPR1, SUB1, CTSZ, RAB11FIP1, SLC67A1, LGALS4, UBR5, F13A1,
PTP4A2, MMP9, DSC3, USP7, C1S, KDSR, BPGM, ACTR2, MAGEA6, ADGRG2, LYPLA1, FLG, ZBED2, ACKR3, MMP12, TRIM22, IDE, HTRA1, DEPTOR, TRPM4, CHMP3, SPIN1, CARMIL1, SEMA3C, AREG,
SH3TC1, RRS1, RTN3, TWIST1, HP, ST6GALNAC2, VDAC1, COL5A1, TMEM100, RCBTB1, TMBIM1, TPM2, ZFP36, CD14, C1RL, BCAT1, ANXA4, CYB5R2, WFDC2, IFITM2, CEMIP, TNFRSF11B, THBS2, CALCA, ST6GAL1,
VPS4B, HNRNPH1, TMEM123, FST, UGT2B15, NDFIP1, FCGRT, EIF1AY, AHCYL2, SCPEP1, FUT1, C1QB, BCL11B, ITPR3, SLC16A1, CD9, HIPK1, SPINT2, TSPO, E2F2, EPHA3, VNN1, CD164, SIPA1L1, KIAA0930,
SCRG1, DSC1, SEH1L, SDC3, DBN1, CTSB, NCOA2, SPP1, FKBP14, MMP7, DPYSL3, RALBP1, CPM, ENAH, DDHD2, SLC2A3, CDH17, GNAI1, VSIG4, PENK, RAD21, PALLD, TPST1
